# CPC006 SW948 6H-mln2238-10.0

Organism: Homo sapiens
Source: Enrichr library LINCS L1000 Chem Pert
Set type: genes differentially expressed after treatment with a drug or compound
Resource: https://clue.io/

Up-regulated or higher (134):
- NPBWR2 (neuropeptides B and W receptor 2)
- CDV3 (CDV3 homolog)
- PRKCQ (protein kinase C theta)
- HLTF (helicase like transcription factor)
- ANKRA2 (ankyrin repeat family A member 2)
- COQ8A (coenzyme Q8A)
- CCND1 (cyclin D1)
- RITA1 (RBPJ interacting and tubulin associated 1)
- DCAF10 (DDB1 and CUL4 associated factor 10)
- PRKAG2 (protein kinase AMP-activated non-catalytic subunit gamma 2)
- FAM234B (family with sequence similarity 234 member B)
- HSD17B11 (hydroxysteroid 17-beta dehydrogenase 11)
- CFH (complement factor H)
- ATP13A1 (ATPase 13A1)
- MVB12B (multivesicular body subunit 12B)
- PTK2B (protein tyrosine kinase 2 beta)
- FBXL12 (F-box and leucine rich repeat protein 12)
- EPS8L1 (EPS8 signaling adaptor L1)
- CHMP1B (charged multivesicular body protein 1B)
- HEBP1 (heme binding protein 1)
- C11orf71 (chromosome 11 open reading frame 71)
- MAP4K5 (mitogen-activated protein kinase kinase kinase kinase 5)
- FNBP1 (formin binding protein 1)
- DND1 (DND microRNA-mediated repression inhibitor 1)
- PHGDH (phosphoglycerate dehydrogenase)
- ERG (ETS transcription factor ERG)
- DICER1 (dicer 1, ribonuclease III)
- DDX28 (DEAD-box helicase 28)
- AURKA (aurora kinase A)
- ARID5A (AT-rich interaction domain 5A)
- CDC40 (cell division cycle 40)
- MPC2 (mitochondrial pyruvate carrier 2)
- ITGB3 (integrin subunit beta 3)
- PIP4K2C (phosphatidylinositol-5-phosphate 4-kinase type 2 gamma)
- COL1A1 (collagen type I alpha 1 chain)
- ATP6V1E1 (ATPase H+ transporting V1 subunit E1)
- XPNPEP2 (X-prolyl aminopeptidase 2)
- CCL25 (C-C motif chemokine ligand 25)
- ADH5 (alcohol dehydrogenase 5 (class III), chi polypeptide)
- CDHR1 (cadherin related family member 1)
- TCERG1 (transcription elongation regulator 1)
- REG1CP (regenerating family member 1 gamma, pseudogene)
- KLRC3 (killer cell lectin like receptor C3)
- ERLIN1 (ER lipid raft associated 1)
- HSP90B1 (heat shock protein 90 beta family member 1)
- LAP3 (leucine aminopeptidase 3)
- IGFBP1 (insulin like growth factor binding protein 1)
- IFNGR1 (interferon gamma receptor 1)
- C1QA (complement C1q A chain)
- ZNF586 (zinc finger protein 586)
- RNH1 (ribonuclease/angiogenin inhibitor 1)
- KIF5C (kinesin family member 5C)
- FABP5 (fatty acid binding protein 5)
- VWA7 (von Willebrand factor A domain containing 7)
- CTBP1 (C-terminal binding protein 1)
- POLG2 (DNA polymerase gamma 2, accessory subunit)
- CTAGE1 (cutaneous T cell lymphoma-associated antigen 1)
- ANKRD10 (ankyrin repeat domain 10)
- LGALS4 (galectin 4)
- APEH (acylaminoacyl-peptide hydrolase)
- ERBIN (erbb2 interacting protein)
- HDC (histidine decarboxylase)
- SNCA (synuclein alpha)
- MELK (maternal embryonic leucine zipper kinase)
- CAPN11 (calpain 11)
- DDX31 (DEAD-box helicase 31)
- ALDOB (aldolase, fructose-bisphosphate B)
- HBB (hemoglobin subunit beta)
- CIAO3 (cytosolic iron-sulfur assembly component 3)
- ARID4B (AT-rich interaction domain 4B)
- CAPZA2 (capping actin protein of muscle Z-line subunit alpha 2)
- ADCY2 (adenylate cyclase 2)
- ANKRD12 (ankyrin repeat domain 12)
- MOG (myelin oligodendrocyte glycoprotein)
- ASRGL1 (asparaginase and isoaspartyl peptidase 1)
- HOMER2 (homer scaffold protein 2)
- RFC2 (replication factor C subunit 2)
- PKP3 (plakophilin 3)
- NTRK2 (neurotrophic receptor tyrosine kinase 2)
- TRIM13 (tripartite motif containing 13)
- PSMD9 (proteasome 26S subunit, non-ATPase 9)
- HLF (HLF transcription factor, PAR bZIP family member)
- SYNGR3 (synaptogyrin 3)
- CHD1L (chromodomain helicase DNA binding protein 1 like)
- CTDP1 (CTD phosphatase 1)
- PXDC1 (PX domain containing 1)
- CEP131 (centrosomal protein 131)
- NR2F6 (nuclear receptor subfamily 2 group F member 6)
- SH3BP5 (SH3 domain binding protein 5)
- CCHCR1 (coiled-coil alpha-helical rod protein 1)
- PMP22 (peripheral myelin protein 22)
- COPZ2 (coat protein complex I subunit zeta 2)
- INVS (inversin)
- ADCYAP1 (adenylate cyclase activating polypeptide 1)
- PPAN (peter pan homolog)
- CREB3L1 (cAMP responsive element binding protein 3 like 1)
- EPOR (erythropoietin receptor)
- IL6ST (interleukin 6 cytokine family signal transducer)
- ASCC1 (activating signal cointegrator 1 complex subunit 1)
- BBX (BBX high mobility group box domain containing)
- FUS (FUS DNA/RNA binding protein)
- APOE (apolipoprotein E)
- EIF2D (eukaryotic translation initiation factor 2D)
- EP300 (EP300 lysine acetyltransferase)
- ADD1 (adducin 1)
- BTD (biotinidase)
- DECR2 (2,4-dienoyl-CoA reductase 2)
- C1QB (complement C1q B chain)
- RNF34 (ring finger protein 34)
- PSIP1 (PC4 and SRSF1 interacting protein 1)
- ADAM18 (ADAM metallopeptidase domain 18)
- UBQLN2 (ubiquilin 2)
- HNF4G (hepatocyte nuclear factor 4 gamma)
- BAP1 (BRCA1 associated deubiquitinase 1)
- SPACA9 (sperm acrosome associated 9)
- ATG9A (autophagy related 9A)
- CEP72 (centrosomal protein 72)
- LOXL1 (lysyl oxidase like 1)
- UBE3B (ubiquitin protein ligase E3B)
- PNOC (prepronociceptin)
- STIMATE (STIM activating enhancer)
- REEP5 (receptor accessory protein 5)
- AP1M2 (adaptor related protein complex 1 subunit mu 2)
- KXD1 (KxDL motif containing 1)
- ALDH1A3 (aldehyde dehydrogenase 1 family member A3)
- STXBP2 (syntaxin binding protein 2)
- C11ORF48
- TBP (TATA-box binding protein)
- NREP (neuronal regeneration related protein)
- AASS (aminoadipate-semialdehyde synthase)
- SMARCD2 (SWI/SNF related BAF chromatin remodeling complex subunit D2)
- COL8A2 (collagen type VIII alpha 2 chain)
- CALM3 (calmodulin 3)
- FAAP100 (FA core complex associated protein 100)

Down-regulated or lower (115):
- ABHD5 (abhydrolase domain containing 5, lysophosphatidic acid acyltransferase)
- ACOT7 (acyl-CoA thioesterase 7)
- AICDA (activation induced cytidine deaminase)
- AKR1C3 (aldo-keto reductase family 1 member C3)
- AKT1 (AKT serine/threonine kinase 1)
- ALDH4A1 (aldehyde dehydrogenase 4 family member A1)
- ALDH6A1 (aldehyde dehydrogenase 6 family member A1)
- ALDH9A1 (aldehyde dehydrogenase 9 family member A1)
- ALDOA (aldolase, fructose-bisphosphate A)
- APOBEC1 (apolipoprotein B mRNA editing enzyme catalytic subunit 1)
- ARFIP1 (ARF interacting protein 1)
- ARHGDIA (Rho GDP dissociation inhibitor alpha)
- ARHGDIB (Rho GDP dissociation inhibitor beta)
- ARID5B (AT-rich interaction domain 5B)
- ASPH (aspartate beta-hydroxylase)
- ASPM (assembly factor for spindle microtubules)
- ATP6V0A2 (ATPase H+ transporting V0 subunit a2)
- ATXN10 (ataxin 10)
- AUP1 (AUP1 lipid droplet regulating VLDL assembly factor)
- B3GALT4 (beta-1,3-galactosyltransferase 4)
- BAD (BCL2 associated agonist of cell death)
- BAIAP3 (BAI1 associated protein 3)
- BCAR3 (BCAR3 adaptor protein, NSP family member)
- BEND5 (BEN domain containing 5)
- BLOC1S1 (biogenesis of lysosomal organelles complex 1 subunit 1)
- BRCA1 (BRCA1 DNA repair associated)
- CA4 (carbonic anhydrase 4)
- CACNB1 (calcium voltage-gated channel auxiliary subunit beta 1)
- CACNB2 (calcium voltage-gated channel auxiliary subunit beta 2)
- CD163 (CD163 molecule)
- CD164 (CD164 molecule)
- CD209 (CD209 molecule)
- CDC5L (cell division cycle 5 like)
- CDCP1 (CUB domain containing protein 1)
- CDK10 (cyclin dependent kinase 10)
- CDKN2D (cyclin dependent kinase inhibitor 2D)
- CHL1 (cell adhesion molecule L1 like)
- CIB2 (calcium and integrin binding family member 2)
- CLEC1B (C-type lectin domain family 1 member B)
- CLK4 (CDC like kinase 4)
- CMPK1 (cytidine/uridine monophosphate kinase 1)
- CNTNAP1 (contactin associated protein 1)
- COPB2 (coat protein complex I subunit beta 2)
- COPS7B (COP9 signalosome subunit 7B)
- COPS8 (COP9 signalosome subunit 8)
- CPNE3 (copine 3)
- CPNE6 (copine 6)
- CPSF7 (cleavage and polyadenylation specific factor 7)
- CRYZ (crystallin zeta)
- CTDSP2 (CTD small phosphatase 2)
- CTNNA1 (catenin alpha 1)
- CUL3 (cullin 3)
- DAXX (death domain associated protein)
- DHX38 (DEAH-box helicase 38)
- DPT (dermatopontin)
- DSP (desmoplakin)
- DTNA (dystrobrevin alpha)
- DUSP22 (dual specificity phosphatase 22)
- EFHD1 (EF-hand domain family member D1)
- EFNA4 (ephrin A4)
- EGFR (epidermal growth factor receptor)
- EIF1 (eukaryotic translation initiation factor 1)
- ELK4 (ETS transcription factor ELK4)
- EPRS1 (glutamyl-prolyl-tRNA synthetase 1)
- EYA2 (EYA transcriptional coactivator and phosphatase 2)
- FBN1 (fibrillin 1)
- FCER1G (Fc epsilon receptor Ig)
- FMO2 (flavin containing dimethylaniline monoxygenase 2)
- FN3K (fructosamine 3 kinase)
- GAD1 (glutamate decarboxylase 1)
- GCLC (glutamate-cysteine ligase catalytic subunit)
- GFPT1 (glutamine--fructose-6-phosphate transaminase 1)
- GNRHR (gonadotropin releasing hormone receptor)
- GRB10 (growth factor receptor bound protein 10)
- GUSBP11 (GUSB pseudogene 11)
- GZMM (granzyme M)
- H2BC5 (H2B clustered histone 5)
- HAND2 (heart and neural crest derivatives expressed 2)
- HAVCR1 (hepatitis A virus cellular receptor 1)
- HDAC6 (histone deacetylase 6)
- HESX1 (HESX homeobox 1)
- IDH1 (isocitrate dehydrogenase (NADP(+)) 1)
- IER3 (immediate early response 3)
- IL1R1 (interleukin 1 receptor type 1)
- IQGAP1 (IQ motif containing GTPase activating protein 1)
- IREB2 (iron responsive element binding protein 2)
- ITGB4 (integrin subunit beta 4)
- JADE2 (jade family PHD finger 2)
- KCNAB1 (potassium voltage-gated channel subfamily A regulatory beta subunit 1)
- LHCGR (luteinizing hormone/choriogonadotropin receptor)
- LHFPL6 (LHFPL tetraspan subfamily member 6)
- LINC01565 (long independently transcribed non-coding RNA 1565)
- LRP3 (LDL receptor related protein 3)
- MAPKBP1 (mitogen-activated protein kinase binding protein 1)
- MTCL1 (microtubule crosslinking factor 1)
- OXA1L (OXA1L mitochondrial inner membrane insertase)
- PCM1 (pericentriolar material 1)
- PIK3R4 (phosphoinositide-3-kinase regulatory subunit 4)
- PMEPA1 (prostate transmembrane protein, androgen induced 1)
- RAD50 (RAD50 double strand break repair protein)
- RHPN1-AS1 (RHPN1 antisense RNA 1)
- RUVBL1 (RuvB like AAA ATPase 1)
- SERPINA6 (serpin family A member 6)
- SKIC2 (SKI2 subunit of superkiller complex)
- SMNDC1 (survival motor neuron domain containing 1)
- SPAG7 (sperm associated antigen 7)
- TAF1A (TATA-box binding protein associated factor, RNA polymerase I subunit A)
- TEAD3 (TEA domain transcription factor 3)
- TGM1 (transglutaminase 1)
- TIMM17B (translocase of inner mitochondrial membrane 17B)
- TMCO1 (transmembrane and coiled-coil domains 1)
- UTP25 (UTP25 small subunit processome component)
- WSB1 (WD repeat and SOCS box containing 1)
- XBP1 (X-box binding protein 1)
- ZNF862 (zinc finger protein 862)
